CRCGN008_HEPG2_24H:E16
Homo sapiens, Harmonizome dataset Carcinogenome Chemical Perturbation Carcinogenicity Signatures

diphenyl-p-phenylenediamine 4.98 um perturbation at 24 h in HEPG2 (Carcinogenome)

Set type: small molecule perturbation
Association: gene-small molecule perturbation associations by differential expression of gene following small molecule perturbation
Measurement: gene expression by L1000 assay

Increased expression (40):
MLLT11 HLA-DMA RPP38 CHMP6 MAMLD1 MAPKAPK5 CDCA4 EGF VAV3 GPER1 TIAM1 SH3BP5 SRC PCDHB11 LPAR2 CCNF TEAD1 APOM BPHL MDN1 CCDC85B THOP1 PBK PDIA4 MTPAP
ZNF593 SLC5A6 CLCC1 EPHA3 GADD45A ST20-MTHFS ABT1 SCML2 HDHD5 CKS1B LGR4 HOOK3 CHCHD2 C1QL1 HSPA14

Decreased expression (44):
LDHD, VAT1, CNDP2, KDM3A, HERPUD1, STUB1, PCNA, GOLT1B, SLC35F2, NT5DC2, ALDH1A1, ANKRD10, GNAS, OXA1L, CASP7, SLC7A5, CRK, CD58, VLDLR, AEBP1, RBM34, RSF1, WIPI1, NRIP1, DDIT4,
FTSJ3, TXNDC9, RECQL, ARPC1B, IRAK4, RARS1, ORAI3, RBM6, GABPA, ST6GALNAC2, ACTR3, SYNJ1, RINT1, HCLS1, THBS2, ITGB1BP1, EXOC1, LDHA, NLK
